Set: CPC006 SKMEL28 6H-pp-110-22.2
Species: Homo sapiens
Database: Enrichr library LINCS L1000 Chem Pert
Set type: genes differentially expressed after treatment with a drug or compound
Resource: https://clue.io/

Up-regulated or higher (88):
- NPAS1 (neuronal PAS domain protein 1)
- IGFBP1 (insulin like growth factor binding protein 1)
- TG (thyroglobulin)
- ITGA4 (integrin subunit alpha 4)
- PRY (PTPN13 like Y-linked)
- NR3C1 (nuclear receptor subfamily 3 group C member 1)
- COPZ1 (coat protein complex I subunit zeta 1)
- CALU (calumenin)
- IQSEC3 (IQ motif and Sec7 domain ArfGEF 3)
- KRT31 (keratin 31)
- NR4A3 (nuclear receptor subfamily 4 group A member 3)
- PPIA (peptidylprolyl isomerase A)
- IFNGR1 (interferon gamma receptor 1)
- HTR3A (5-hydroxytryptamine receptor 3A)
- BMAL1 (basic helix-loop-helix ARNT like 1)
- PLEKHH3 (pleckstrin homology, MyTH4 and FERM domain containing H3)
- IGHM (immunoglobulin heavy constant mu)
- SEC23A (SEC23 homolog A, COPII component)
- GATA1 (GATA binding protein 1)
- TM4SF1 (transmembrane 4 L six family member 1)
- ALPG (alkaline phosphatase, germ cell)
- FGA (fibrinogen alpha chain)
- IGLV6-57 (immunoglobulin lambda variable 6-57)
- FZD9 (frizzled class receptor 9)
- SEC63 (SEC63 protein translocation regulator)
- PPP1CA (protein phosphatase 1 catalytic subunit alpha)
- HSPG2 (heparan sulfate proteoglycan 2)
- ESR1 (estrogen receptor 1)
- CHRD (chordin)
- LDLRAP1 (low density lipoprotein receptor adaptor protein 1)
- BEX4 (brain expressed X-linked 4)
- GJB5 (gap junction protein beta 5)
- RRN3P1 (RRN3 pseudogene 1)
- CDC14A (cell division cycle 14A)
- KLHL20 (kelch like family member 20)
- DTX2 (deltex E3 ubiquitin ligase 2)
- ADCK2 (aarF domain containing kinase 2)
- HAVCR1 (hepatitis A virus cellular receptor 1)
- GNG5 (G protein subunit gamma 5)
- LONP2 (lon peptidase 2, peroxisomal)
- CAPN10 (calpain 10)
- CDC14B (cell division cycle 14B)
- KHDRBS3 (KH RNA binding domain containing, signal transduction associated 3)
- KLHL26 (kelch like family member 26)
- GLRX (glutaredoxin)
- PRR14 (proline rich 14)
- P2RY2 (purinergic receptor P2Y2)
- DRD1 (dopamine receptor D1)
- TCF20 (transcription factor 20)
- COPS7B (COP9 signalosome subunit 7B)
- KAT7 (lysine acetyltransferase 7)
- ALOX5AP (arachidonate 5-lipoxygenase activating protein)
- KCNA2 (potassium voltage-gated channel subfamily A member 2)
- NTRK2 (neurotrophic receptor tyrosine kinase 2)
- HUS1 (HUS1 checkpoint clamp component)
- CD40 (CD40 molecule)
- ATP6V0A1 (ATPase H+ transporting V0 subunit a1)
- HUNK (hormonally up-regulated Neu-associated kinase)
- DCAF15 (DDB1 and CUL4 associated factor 15)
- TAF6 (TATA-box binding protein associated factor 6)
- NAV2 (neuron navigator 2)
- IFNW1 (interferon omega 1)
- ULK2 (unc-51 like autophagy activating kinase 2)
- DTNA (dystrobrevin alpha)
- CMAS (cytidine monophosphate N-acetylneuraminic acid synthetase)
- BTF3P11 (basic transcription factor 3 pseudogene 11)
- CYP1A2 (cytochrome P450 family 1 subfamily A member 2)
- PTGDR (prostaglandin D2 receptor)
- TCF12 (transcription factor 12)
- SYNRG (synergin gamma)
- TBC1D13 (TBC1 domain family member 13)
- MAP2K2 (mitogen-activated protein kinase kinase 2)
- PRPF18 (pre-mRNA processing factor 18)
- ABI2 (abl interactor 2)
- XK (X-linked Kx blood group antigen, Kell and VPS13A binding protein)
- ADSL (adenylosuccinate lyase)
- APBA1 (amyloid beta precursor protein binding family A member 1)
- SASH3 (SAM and SH3 domain containing 3)
- KAT8 (lysine acetyltransferase 8)
- KLKB1 (kallikrein B1)
- NCR3 (natural cytotoxicity triggering receptor 3)
- ART3 (ADP-ribosyltransferase 3 (inactive))
- TBC1D1 (TBC1 domain family member 1)
- PRNP (prion protein (Kanno blood group))
- HEATR1 (HEAT repeat containing 1)
- CAPN9 (calpain 9)
- KIF22 (kinesin family member 22)
- DDB2 (damage specific DNA binding protein 2)

Down-regulated or lower (102):
A1CF, AASS, ADAMTS7, ADAP2, ADH5, AICDA, AKAP8L, ALAS1, ANKH, ANP32A, ANXA11, AP1M2, APOBR, APOE, AQP1, ARFRP1, ARHGDIA, ARMC9, BABAM2, BSPRY, BTG3, C2orf68, CA14, CA4, CALML4,
CALU, CAPRIN2, CARMIL1, CASK, CD55, CD6, CDK13, CDK17, CDK5RAP3, CENPC, CEP83, CHMP1B, CHPF2, CIB2, CLDN7, CLEC4M, CNPY2, CORO1A, CRTC3, CSTF2T, CYP20A1, CYP2A7, DHRS7, DICER1, DPF2,
DYNLL1, EED, EML3, EPB41L1, ERLIN1, ESRRA, FAM13A, FAM163A, FAS, FPGS, FUT3, FYN, GNPDA1, GOLGB1, GOSR2, GYPA, HADHB, HDAC6, HDGFL3, HLA-DMA, HSPH1, IFNA2, ITCH, KANSL1L, LINC01565,
MACF1, MELK, NGRN, NREP, NTRK2, PGRMC1, PHGDH, POLB, PTK2B, RAB27A, RUVBL1, RXYLT1, SH3BP5, SLC2A6, TLR4, TMEM255A, TNIP1, TWF2, UBE3B, YJU2, ZNF443, ZNF451, ZNF586, ZNF814, ZWILCH,
ZXDB, ZXDC
